Set: Oligodendrocyte Intrinsic Mir-27A Remyelination GSE135308 3
Species: Mus musculus
Database: Enrichr library RNAseq Automatic GEO Signatures Mouse
Study: GSE135308
Set type: genes differentially expressed between conditions of a GEO RNA-seq study

Up-regulated or higher (250):
2510039O18Rik, Abcb6, Abcg1, Abcg2, Abhd17c, Abhd2, Acaca, Acsl5, Adgra3, Adra2c, Ago4, Akap1, Amotl2, Antxr1, Ap1ar, Apcdd1, Apod, Arxes2, Asxl1, Atp10b, Atp2b4, Atxn1l, B3galnt1, Bcor, Bmp7,
Brinp1, Brinp2, Btg1, Btg2, C1ql3, Calcrl, Cbln1, Ccdc134, Ccnb1, Ccng2, Cd1d1, Cd24a, Cdca2, Cdkn1c, Celsr2, Cemip, Cenpa, Chst5, Chsy1, Cks2, Cldn12, Cntn1, Col11a1, Col12a1, Col18a1,
Col3a1, Col4a1, Col4a2, Col5a2, Col6a3, Col7a1, Colec12, Cspg4, Cyp2j6, Cyth3, D430019H16Rik, Dcbld1, Dchs1, Dcn, Dhrs7, Dipk1b, Dll1, Dll3, Dscam, Eda2r, Emilin1, Enpp1, Ep300, Erbb3, Ext1,
F2r, Fam174b, Fat4, Faxc, Fbn1, Fbxl14, Fbxo45, Fgfrl1, Fkbp7, FUT10, Fzd1, Galnt10, Gas1, Gas6, Glce, Gm9443, Gper1, Gpr17, Grb10, H1f0, Has2, Hes1, Hs3st3b1, Htr3a, Iffo2,
Igf2, Igfbp5, Il17d, Insyn1, Irs2, Jag1, Kcna1, Kcnd2, Kdr, Kif13a, Kifc1, Lama1, Lama4, Lamb1, Lbr, Lmbr1l, Lmo3, Lnx1, Loxl2, Lrp1, Lrp11, Lrrn1, Lum, Lyn, Mageh1,
Mapk1ip1l, Mat2b, Matn2, Matn4, Mc4r, Mcfd2, Mcm3ap, Mex3d, Mfsd1, Mfsd2a, Mgat4b, Mmp2, Mmp24, Moxd1, Mycl, Myo5b, Noct, Notch1, Nr2c2, Nsg1, Nsg2, Nt5e, Ntrk3, Nup98, Nxph1,
Olig1, Olig2, Oprl1, Pamr1, Pcdh15, Pcdhac2, Pcdhgc3, Pcolce, Pcsk2, Pdgfra, Pdzrn4, Phtf2, Pigu, Plppr5, Pmel, Pnlip, Pnrc1, Podxl2, Pou6f1, Ppp1r15b, Ppp1r26, Ppp1r9b, Ppp2r2c, Pros1, Prrc2c,
Ptch1, Ptgds, Ptgfrn, Ptn, Ptprz1, Pum1, Pxdc1, Rab11fip4, Rbm15b, Reep1, Rgcc, Rgma, Rin2, Rnf220, Rxra, Sall3, Scpep1, Sema3a, Sema5b, Serpine2, Spp1, Sipa1l2, Slc19a2, Slc27a3, Slc35b4,
Slc35g1, Slc38a1, Slc38a2, Slc6a15, Slc7a6, Slc8a3, Slco5a1, Slitrk3, Smoc1, Snx25, Sox21, Sox6, Sppl3, Spry1, Sptbn2, Stard13, Sun1, Syn2, Syt16, Taf5l, Tafa1, Tafa4, Tcf12, Tent4a, Tgfa,
Tgfbi, Timp3, Tle4, Tmem100, Tmem131, Tmem178, Tmem255a, Tmem35a, Tnc, Tnfaip6, Tnk2, Tnrc6b, Ttr, Tub, Unc50, Vkorc1l1, Xylt1, Ylpm1, Ythdf1, Ythdf2, Zcchc14, Zfp12, Zfp41, Zfp704, Zfta

Down-regulated or lower (250):
Dbndd2, Stam, Aqp4, Hnrnph2, Ywhaz, Ppp1cb, Acta2, Map6d1, Pik3r3, Plau, Dars1, Mapk3, Tceal8, Itpr2, Ctnna1, Ifi27, Trf, Lrrc42, Marcks, Usp18, Arln, Scrn1, Sgms2, Carmil1, Sorbs1,
Gbp3, Npl, Rsrc1, Myl9, Stx2, Gng12, Srp54a, Ccdc122, Garem2, Prickle1, Adamts4, Eif2s3y, Ddx3y, Cyb5a, Eif2s2, Cfdp1, Cstf2, Ehbp1, Rab9, Sirt2, Aldh1l1, Ccdc190, Snx6, Capzb, Bcas1,
Pex5l, Prdx6, Dpysl4, Dio2, Ak2, Fermt2, Apbb1, Sh3glb1, Bex3, Ptgr3, Kifbp, Dctn4, Capza1, Snap25, Idh1, S100a13, Lap3, Casp12, Gm10053, Slc7a11, Elmod1, Pfn2, Clca3a1, Frmd8, Tmod3,
Btbd1, Casp3, Pfkm, Hspb8, Ndrg2, Lpar1, Dnaaf9, Map1b, Gbp6, Strn, Fgf1, Adhfe1, Dynll2, Dnai2, Snx2, Rap1a, Ppp1r3c, Osbpl1a, Carhsp1, Ugp2, Katnal1, Tpm3, Cfap36, Spata31f1a, Stc1,
Gfap, Fbxo32, Tmcc3, Pspc1, Aamdc, Ifit3, Eml1, Mcm4, Kndc1, Pygb, Frmd4a, Arpc2, Crot, Dnaja1, Frmd5, Cnn2, Scg2, Fabp7, Rida, Fth1, Slain1, Gpd1, Abca1, Ppfibp2, Fbxo2,
Epb41l2, Myo6, Fnta, Parp3, H3f3a, Acot7, Ddc, Kdm5d, Alox5, Eif3j2, Nadk2, Akr1e1, Ifit1, Eps15, Barx2, Hdhd2, Mfap1b, Fubp3, Pex7, Apba2, Magt1, Hibch, Eid1, Snap23, Hspa4,
Gdi1, Nln, Mapt, Leo1, Samd9l, Rap1gds1, Sbds, Fam98a, Atp6v1a, Maoa, B630019K06Rik, Myl12b, Acadm, Cdc42, Arf4, Srxn1, Col20a1, Cops5, Grm7, Vta1, Col4a5, Septin11, Sri, Snap29, Tjp2,
Pdcd4, Cdip1, Plaat3, Mob3b, Dync1i2, Rgs16, Ghitm, Nek6, Abat, Chgb, S100b, Snx18, Arpc1b, Chmp5, Calm3, Arhgef10, Lix1, Lama3, Cfap418, Bfsp2, Plekha1, Actg1, Mag, Wwtr1, Mbp,
Acly, Mapre1, Vti1b, Emc2, Glipr2, Fah, Aspg, Tmem163, Fam167a, Gramd2b, Bmerb1, Gap43, Dstn, Capn2, Arhgef28, Nol7, Mobp, Rab7, Tpd52, Scp2, Acyp1, Sat1, Abcd2, Col4a6, Bag1,
Rasgef1b, Fhl2, Ech1, Cnn3, Plxnb3, Dbt, Zwint, Cnp, Acox1, Dtna, Stat1, Opalin, Vwa5a, Tagln, Nipsnap3b, Usp8, Tubb2a, Tppp, Parp1, Rad23b, Dnm2, Snta1, Cat, Col4a3, Elavl3
